Organism: Mus musculus
Source: Enrichr library RNAseq Automatic GEO Signatures Mouse
Set type: genes differentially expressed between conditions of a GEO RNA-seq study

Up-regulated or higher (250):
Dck, Tubb5, Glcci1, Rnd3, Kif4, Spdl1, Kif2c, Casq1, Lmnb1, Rnaseh2b, Cdc45, Etv1, Cep120, Sdc1, Gucy1b2, Tnrc18, Dclk2, Ncapg2, Rfc4, Jpt1, Tmtc4, Matcap1, Mis18a, Arnt2, Stil,
Fscn1, Ttk, Tyms, Arhgap11a, Dpysl3, Rfwd3, Nup107, Pclaf, Sox4, H2az1, Lyrm9, Nrg1, Sox11, Txnrd1, Bcl11a, Ccsap, Bcor, Mcm3, Drc12, Abracl, Pde4dip, Fgd3, Plekhm3, Prss56, Nsd2,
Pou2f1, Sln, Cfap65, Cdca4, Pknox1, Khdrbs3, Fgf13, Add2, Cdca8, Mcm10, Atad2, Scml4, Sp8, Slc36a4, Cenpu, Cdhr4, Meis1, Fnbp1l, Sp4, Dcx, Arx, Lmo3, Myt1, Wdhd1, Foxm1,
Exo1, Asap1, Hmgb3, Jakmip2, Dlx6, Pole, Rrm1, Ezh2, Ccne2, Atad5, Gdap1, Gm45062, Arid1a, Top2a, Nol4, Dtl, Dlx2, Shcbp1, Ercc6l, Zfp704, Foxg1, Gpc1, Mcm7, Sinhcaf, Mis18bp1,
Cabcoco1, RP24-152F23.1, Edar, Pax6, Cfap210, Brip1, E2f7, Pfn2, Gins2, Pou3f4, St18, Pcsk1, Nusap1, Dnmt1, Igfbp5, Ticrr, Rps6ka6, Cdca7, Ncaph, Aspm, Timeless, Septin6, Dnmt3a, Tmem169, Zfp664,
Hat1, Parp6, Ckap2l, Smc2, Mki67, Nasp, Hdc, Rrm2, Sall1, Smarcc1, Mapk11, Trim59, Epb41l3, Akna, Nlk, Hvcn1, Tpgs2, Ahsa2, Enox1, Mpped2, E2f2, Fam111a, Dclk1, Trim67, Gm11346,
Polq, Tdg, Dlx1, Rbp2, Samd14, Gm3500, Tcf20, Tmem131l, Fancd2, Cacnb3, Tsc22d2, Kif5a, Cpap, Ncapg, Radx, Hjurp, Ehmt1, Gse1, Cdca7l, Egfr, Kif20b, Suv39h1, Pak3, Mdc1, Cacng5,
Ncapd2, Slc25a13, Sms, Robo2, Ccdc88a, Rad18, Stk33, Nin, Cip2a, Fubp1, Pola1, Uhrf1, Snrpn, Pask, Srgap2, Hmgn2, Fbxo5, Elovl2, Clspn, Mybl2, Rad54l, Hmgb2, Stmn2, Cdca5, Serinc2,
Tet3, Ccnd2, Nudt4, Mycl, Ndc80, Cxxc4, Kat6b, Ankrd6, Mcm5, Esco2, Wdr47, Top1, Glipr2, Arl4c, 9330159F19Rik, Ssh2, Ube2ql1, Cdca2, Gins1, Mn1, Vrk1, Dcbld1, Map2, Kif11, Peg10,
Plet1, Epha3, Birc5, Tox3, Rsph4a, Cdc6, Gm21149, Arl4d, Smc4, Ska2, Gmnn, Tle5, Efnb2, Rbbp8, Tle1, Grhl3, Hnrnpa1, Parp1, Kntc1, Ca3, Pou3f2, Lig1, Sall3, Helt, Hsp90aa1

Down-regulated or lower (250):
Abca8a, Abcc9, Add3, Adgre5, Adgrl3, Adora1, Afap1l2, Agt, Agtrap, Akap19, Aldoa, Ampd3, Anxa6, Anxa7, Arhgdib, Arxes2, Asah1, Aspn, Atp13a5, Atp1a2, Axl, B2m, Bgn, Btbd3, Btd,
Ca4, Calb2, Calcrl, Casq2, Cav1, Cav2, Ccrl2, Cd164, Cd302, Cd63, Cd81, Cdh11, Cdh4, Chl1, Clvs1, Cnn2, Cnr1, Cntnap2, Col4a1, Col4a2, Cox4i2, Cp, Cpq, Cpt1a, Csgalnact1,
Cthrc1, Cxcl12, Cyp1b1, Cyp2j6, Cyp7b1, Cyria, Degs1, Dhrs3, Ecm2, Ehd3, Emcn, Emp3, Emx1, Entpd2, Eogt, Ephx1, Eps8, Erap1, Esam, Fam163a, Fcgrt, Fermt2, Fgfr1, Flrt1, Flvcr2,
Frzb, Fuca2, Fzd6, Gaa, Gatm, Gfap, Gfra2, Ginm1, Glmp, Gm2a, Gng11, Gng12, Gpc5, Gpc6, Gpd1, Gper1, Gpld1, Gpm6a, Gpr146, Gpx8, Gucy1b1, H2-K1, Heyl, Higd1b, Hsd11b1,
Icosl, Id2, Ifitm2, Igfbp7, Il34, Islr, Itih5, Itm2a, Kcnj10, Kcnk3, Kctd4, Klf9, Lama2, Lamb1, Lcat, Ldaf1, Lgals3bp, Lhfpl2, Lhx9, Limch1, Lmbrd1, Loxl3, Lpcat3, Lrig1, Lrpap1,
Lrrc4c, Lsamp, Ltbp1, M6pr, Manba, Map7d2, Mfap3l, Mfap4, Mfge8, Mfhas1, Mfsd2a, Mgll, Mmd2, Mndal, Mr1, Myl9, Nckap5, Neurod1, Neurod4, Nhlh1, Nr1d1, Nr1h3, Tec, Nrp1, Nrxn1,
Ntn1, Omg, Id3, P2ry14, Padi2, Pakap, Paqr6, Paqr8, Pde1a, Pde2a, Pde4b, Pde8b, Pdgfd, Pdgfrb, Pdlim5, Pdxk, Phlda1, Pir, Pla2g7, Plat, Plcxd2, Pld1, Plod1, Pon2, Porcn,
Ppp2r2b, Prelp, Prss23, Ptn, Ptprg, Ptprz1, Pttg1ip, Rerg, Rgs4, Rgs5, Rhoc, Rhoj, Rnf43, S1pr3, Sdc2, Sdc3, Selenom, Sema3c, Sema6d, Serinc3, Serpinb9, Serping1, Sgms1, Spp1, Sgsh,
Shisa5, Sirt2, Slc12a4, Slc14a1, Slc16a4, Slc19a1, Slc1a1, Slc1a3, Slc20a2, Slc22a8, Slc29a1, Slc6a11, Slc6a13, Slc6a20a, Slc7a11, Slco1c1, Smim3, Sorbs3, Sparc, Sparcl1, Spry4, Stard13, Stard8, Stom, Sypl1,
Taf9b, Tagln2, Tcf7l2, Tcn2, Tex264, Tgfb2, Thrsp, Timp3, Timp4, Tmem100, Tmem109, Tmem132b, Tmem140, Tmem144, Tmem204, Tmem47, Tnc, Tpm1, Tpp1, Tril, Tspan4, Tspan7, Ttyh2, Vtn, Vwa5a

Gene list: Precursor Hippocampus Subventricular Zone GSE123961 1
Study: GSE123961
